# MCF7 PREDNISONE 10NM 24H

Organism: Homo sapiens
Source: Enrichr library Sciplex Drug Perturbation Signatures 2025
Set type: genes differentially expressed after treatment with a drug or compound
Resource: https://jaspar.elixir.no/

Up-regulated or higher (499):
RIGI, MLEC, MRFAP1, HELZ2, PTMA, ATP2C1, PPP1R12C, FLNB, SLC24A3, RPL36A, XPO6, TMTC2, PTPRG, ANLN, PCMTD1, JARID2, SLC22A23, FAM177A1, TMEM150C, NUDT3, YTHDF1, AHCTF1, R3HDM2, PTPN12, SMAD3,
MBNL1, S100A10, CPNE3, APLP2, RPL4, TCF7L2, RBPJ, SYCP2, AP3B1, GNGT1, PSMG2, SEZ6L2, SLC25A16, CDPF1, LARGE1, GDE1, LATS1, PKIB, VAV2, EIF2AK2, RPL29, NUFIP2, MAVS, MRS2, TAF1,
PPM1E, EMSY, WAC, DSTYK, TBC1D9, OAS3, ACAD10, ARHGAP26, CNNM2, DAAM1, IQCE, LAPTM4A, MUSK, MDM2, IMMT, SERINC5, COL4A5, AKAP11, FAM168A, CLDN3, MINDY2, SYNRG, SCD5, DNMBP, HACD1,
FUCA2, NECTIN1, ERCC3, CTNND2, RNF10, GNB1, FOXK1, ATP2A3, CTSD, FLNA, LGALS3BP, ARHGAP12, SPSB1, ARIH1, NINL, PTPRK, DLGAP4, EMCN, BRF1, COL18A1, YME1L1, KDM2A, RIMS2, UBP1, BTBD7,
RPL14, MTUS1, TMBIM6, MTDH, BAG5, ANAPC10, METTL15, MLLT10, TAMM41, VTI1A, CTTN, TXLNG, USP34, ARL15, DAND5, STRN3, RPL27, ECE1, RPL19, FARP2, ZNF217, CACNG4, FTSJ3, RASGRP1, RPS23,
ACBD3, LARP1, PATJ, ATMIN, KRT18, FAM222B, SARS2, PTPN11, SQLE, KYNU, PARD3, SLCO3A1, NPAS3, PPP3CA, MARK3, DPP8, KTN1, PTGES2, TBC1D22B, MBOAT7, LGR4, WDR43, TTC17, GPC6, TRRAP,
IRF2BPL, CBX3, HLCS, ABTB3, ZNHIT1, HMCN1, STAP2, SLC19A1, CLSTN1, XXYLT1, GUSB, ZNF43, CBL, GATAD2B, SLC35D4, CDC14A, MRRF, CLCN4, POLR3B, USP32, ANK3, KMT2A, EXOC4, DLC1, RALGAPA1,
KDELR1, MRPL13, MYBL2, EPHA4, MAP4, TMSB10, DOCK1, GDNF, MSI2, TBC1D1, FANCL, XPO1, CLIP1, STC1, ATRAID, CLMN, PPFIA1, TXNRD1, ITGB5, IGSF3, NDUFV1, GLO1, COL5A1, PPP6R3, RERE,
RARA, UBN1, IWS1, CNPY2, EIF5B, WDR70, AKAP13, AOPEP, POLR1A, NFATC2, PDIA6, TOM1L2, VPS13B, BTBD1, TAX1BP1, DSCAM, TSC22D1, ITPR2, ABCC1, LPIN2, APBB2, VPS45, MON2, CDV3, TANC2,
KRI1, GLG1, SFPQ, CAND1, PAWR, DDX46, PLXDC2, CLDN7, PCK2, MED14, RAD23B, TRPC4AP, CASK, ADGRL1, FNBP4, CPLANE1, NEBL, SUMF2, CSNK1A1, KRT19, TOP1, PDE4D, SMIM7, AATF, CCDC47,
CENPE, CYRIB, NR2F2, INSIG1, UBA6, SLF2, MYCBP2, MALRD1, RAB14, VEZT, NT5C2, RTTN, UBE2D2, RAB2A, NQO1, IFI6, LRPPRC, SS18L1, SHISA5, SLC25A43, FDPS, ZNF75A, ARID4B, ZFAND3, MYO10,
PIGT, TASOR2, DLGAP3, SYNE2, MBTD1, MAP7D3, ARID2, HS2ST1, STYXL1, CAMKK2, TENM3, NRBP1, TLE5, ECPAS, TPD52L1, ACTR2, TTC3, NBPF19, NAA25, TMEM87A, TLK2, FBXL4, ITGA2, CALM2, GLI3,
ELAPOR1, RPL7A, DYNC1H1, NCOR2, KPNA6, SIMC1, SNX6, MIPOL1, FOXO1, VPS4A, CCT4, FBXW11, DGKH, SHTN1, CSK, PSMC3, ATF7IP2, TDG, SLC12A2, FBXW7, PUM2, PTPRE, CLEC16A, OTUD7B, HERC6,
PERP, LSG1, BRD4, ELF2, SDK1, UBE3C, RLF, BRWD1, SMARCA4, TMEM181, RPS9, SLC39A6, RICTOR, NCAPG2, PAN3, KMT2E, EIF4G3, IFIH1, RPS5, PRR14L, ABTB2, TRIM37, CALR, SERPINE1, JMJD1C,
CELF1, NRP1, ASH1L, PUM3, LMBR1, SPAG1, RAB33B, SET, PHB1, TUBA1A, SLC1A5, ZNRF1, TTF2, BRI3BP, BPTF, SGCG, TRAP1, IFT140, H2AZ2, CNOT10, CNOT6, PTK2, HLA-B, TPD52, FBXL17,
SERBP1, P4HB, HIPK2, MARCHF5, CYB561, SGMS1, SERPINA2, CNTN1, ISG15, TULP4, IGSF1, BAZ2B, NACC2, ATOSA, TCF25, MGP, EYA2, ITPK1, ADAR, ERC1, BCL2, SHANK2, STAT1, ZSWIM6, SKAP2,
HNRNPR, NUP62, RNF19A, MICU2, PTPRJ, EVL, PHIP, DHCR7, RAD9A, GALNT15, HUWE1, SKIL, ANKS1B, TMEM44, HNRNPU, RPS16, SOX4, PSMA4, PMP22, YAP1, MPG, IARS1, SETD2, RPLP0, SLC4A7,
TRAK2, CIZ1, TMEM64, GAPDH, RPS6KA3, LCOR, XRCC5, COL12A1, PARP14, RPL11, BCKDHB, ATP5MC2, SSH2, SYNGAP1, FN1, NF1, BLTP2, RPL23A, ABI1, PIK3C2A, TMEM54, AGO2, TBC1D9B, GPR137C, DSPP,
PTPRF, FAM174B, CREBBP, ZC3HAV1, PHF20, SETX, MDH2, TP53, GSN, YTHDF2, EPS15, DYRK1A, TGFB2, CMTM4, WDFY3, ARHGAP35, MPHOSPH9, PGP, IFI27, GREB1, YY1, GNAS, SNRPA1, TIAM2, PXDN,
RNFT2, QSER1, IFITM3, SEPTIN9, PCNX1, UBL4A, CHCHD3, MED13, NOP56, TRIM56, LRRC58, PSD3, KRT8, REV3L, TRAPPC9, NFIB, RPL28, APPBP2, ZNF789, RIC1, ELOF1, PABPC1, MACF1, MARCHF7

Down-regulated or lower (500):
RSRP1, ATXN7L1, PCBD2, CREM, SIDT1, ZDHHC7, KDM5B, PACS1, ERMP1, MMS22L, UBR5, BBX, KIAA1671, ACOT7, NECTIN2, MAF1, SLC25A25, SCD, PRDX5, OXR1, PGR, RPS27, RPLP1, TMEM120B, PTPRA,
GATAD2A, CDC42SE2, ATP6AP1, ABHD2, PKM, GPATCH8, CDC27, TXNDC11, SMIM14, ADAMTS19, H4C3, RAB11FIP1, GPR107, NHP2, MYADM, EEF2, DCAF10, STK38, TAC4, SLC35E1, LUC7L3, PKN2, CUX1, PPP2R2D, ANKRD28,
MED13L, GSPT1, HSPB1, STAG2, RBL1, ADGRV1, NPM1, CHD1L, VCP, YWHAZ, DDX6, HOOK2, TUBD1, SOD2, ROBO1, SOS1, RFC2, HSP90B1, BCAS4, ALDH7A1, RMP64, ABCA5, CERS6, PLCB1, RNF139,
RPL7, ENSA, RPRD1A, PDE8A, ZER1, CA8, MCTS1, DNASE1L1, MED12L, EPHA6, ZC3H13, SAMD12, DAPK3, PPP1CA, MYO1D, ARB2A, SAR1A, IPO9, WDHD1, PCNX4, FAF1, WWOX, ZNF251, HNRNPH1, MYO6,
PTGES3, SCAMP2, CD24, PPM1D, PBX3, PRR11, SLC35F5, ADNP, HS3ST3A1, KANTR, MCM4, PPP6C, ZC3H14, MCM3AP, COX6C, LRRC28, SACK1B, KLHL20, RMDN1, SLFN5, STK39, NRCAM, ZNF106, ANKRD27, EZR,
PRC1, ARFGEF1, ADAM10, MAML2, FOXN3, SGO2, CSTF3, RREB1, PHLPP2, RNASEH2A, GFRA1, ABI2, ATP5MC1, UNK, GLDN, GSE1, ABCC5, AGR2, DNAJC11, SIPA1L1, SLC31A1, SUPT16H, ATAD2, NMD3, EPS15L1,
SVIL, MAGED2, BOD1L1, ELK4, HSP90AA1, SIL1, RTN3, PRRC2C, FGF12, PPP2R5E, BRD10, VPS8, RACK1, TRPS1, GNA14, ITGB4, FZR1, NAV1, NR3C1, DIS3L, LLGL2, USP37, TOR1AIP2, PRRT3, ITGB1,
TMTC3, NDUFB7, DIAPH3, DDHD1, NCKAP5, SLC25A24, LRP6, TPM3, PITPNC1, PAICS, PIK3CA, RB1CC1, SSBP2, DRC8, ZMYND8, UBN2, RALGPS2, HIF1A, KMT2C, BLTP3A, RAD51B, PARD6B, FARS2, KANK2, ERBB4,
CSDE1, RMND1, GOLPH3, ANO10, RPL8, MRPS34, ASCC3, UBR1, SCFD1, UBTF, WDR1, SLC25A2, SPG7, CHFR, LYPD6, SAP130, CDC42BPA, PIK3CB, BCAS3, PFN1, TCF20, METTL2A, PICALM, TRMT2B, PRLR,
DCAF7, PARPBP, ADCY9, CCNF, BAG3, COMMD10, DNMT1, COX5A, NCKAP1, MBD5, PDE6D, UNC13B, PARP6, FANCA, ZXDC, RPS6, ITM2C, ATP8B1, GIPC1, SEMA3C, DPYD, ZMYM2, LDLRAD4, TCF12, NIPAL2,
PNKD, RBL2, AGR3, VKORC1L1, EMC3, TPM4, WWTR1, LMTK2, ZNF652, POLK, JUP, FLOT1, EGR1, SNRNP70, NAA50, EIF4G1, NEK1, SNRPA, LRIG1, HIVEP1, IMMP2L, PKP4, SERF2, EXD3, PSMB7,
ANAPC11, TIAL1, GDAP2, TRAM1, SEC11A, HIVEP3, PDXK, UBXN7, PANK2, NDUFAB1, TRERF1, CSNK2A2, MYO5B, MAPT, BTAF1, ACAP2, ASPM, RPL35, ADAM2, BCL7C, GIGYF2, SLTM, PLEC, PPP1R12A, DTNB,
EXOC7, MED23, EDRF1, ZSWIM5, NFE2L1, SRP72, STAU2, SF3B3, LRBA, TMX4, MECP2, LMNA, SDC1, RPL26, PHTF2, EDF1, TAF2, XBP1, VCL, CENPP, LOC112694756, NAALADL2, BMERB1, INVS, EEIG2,
ST3GAL3, MAN2A1, HEATR6, COX4I1, SNX29, SPOPL, KDM6A, AFG2A, BRCA1, BRMS1L, DFFA, RAB11A, PPIP5K2, GIT2, HNRNPC, TMEM131, BICDL1, UBA1, SP3, DARS1, TMED8, RNF115, GRHL2, LRRFIP1, TTC7A,
ATRNL1, CCDC170, PSMD5, GPD2, ZNF207, TET2, AKAP10, ZIC1, POLR2L, RCOR1, KHDRBS1, ATL3, PDE7A, CORO1B, VMP1, HNRNPA2B1, NSD3, ZFHX3, CACUL1, LRRFIP2, ACTN4, SETD5, DLG1, GPS2, SUMF1,
NCOA3, CALM1, PRICKLE2, CDYL, AFTPH, PREX1, PPIB, KANSL1, RBM25, UPF2, AIFM1, UBE2Q2, H3-3B, CNNM4, PER2, ZBTB35, RNF38, UBE3A, ESRP1, KAT6B, MKI67, THSD4, HS6ST3, CELSR2, RABEP1,
NOLC1, PPM1H, TEX14, HSD17B4, SEC61A1, ZFYVE28, SMAD5, RPL30, PHLDB3, PACSIN2, UGP2, HPS1, ELOVL2, PRKCA, MEAK7, USP11, MMS19, PIP5K1B, REEP5, SLC20A2, BRIP1, MACC1, GPAA1, IQANK1, NFATC3,
TNK2, QRICH1, ARFGEF3, SMC4, SIPA1L3, GRB2, DDX17, STX6, LDLR, STC2, ORC5, NHERF1, TMBIM4, ROCK2, ADCY1, PPDPF, STAT3, ENO1, FBXO42, SH3BP5, TBL1X, CFAP97D1, SLC9A8, BCAS1, MYSM1,
ZNRF3, STARD13, TMCC1, WDR83OS, SYNJ2BP, SRGAP1, SCAF1, SYTL2, PXMP4, RERG, FOXP1, ABCA12, HS6ST1, SCUBE2, MACROD2, IQCN, DCPH1, GSTO2, UBAC2, LRP10, AK1, MYOF, CLSTN2, RABEP2, EIF4B,
SSR3, KPNA3, RHEB, SPTSSB, GMDS, TFDP2, NEO1, DHX29, HSP90AB1, CFH, SPOP, BTRC, PPP1R13B, FLOT2, SLC38A1, UBE2K, RNGTT, TCTN3, TNRC18, H2AJ, XPO4, UGGT2, NDUFB2, PDS5A, NCEH1
